# CPC013 SKB 24H-s1107-10.0

Organism: Homo sapiens
Source: Enrichr library LINCS L1000 Chem Pert
Set type: genes differentially expressed after treatment with a drug or compound
Resource: https://clue.io/

Up-regulated or higher (69):
LDHC, GNA11, GPATCH8, AURKA, B3GALT1, CDC14B, AP1S1, EIF1B, HFE, CLPP, CCNF, CASKIN2, GYG2, ERBB3, C6orf62, ACVR2B, NPRL2, DYNLL1, AHCYL2, EHD1, COMT, LYRM1, ATF7IP, APRT, CLEC1B,
INHBE, BBS7, FAM184A, CDS2, ASAP3, HOXA6, CDK16, TMEM267, PGM1, PRKAR1A, HHLA1, ALDOA, NPRL3, ART1, BNC2, BTBD7, ABCE1, ALDH9A1, ZNF862, BRCA2, ENOX2, ASCC3, HPCAL4, FBXL6, BABAM2,
ADGRB1, HCG4B, NEDD4L, FXR1, EP300, OGFOD2, BCAP29, ZNF91, CLN3, CHRD, CENPM, BAHD1, ATP2A3, AKAP8L, ARID1A, ARHGAP6, HIRA, CD81, GABRA4

Down-regulated or lower (40):
- RB1 (RB transcriptional corepressor 1)
- ECPAS (Ecm29 proteasome adaptor and scaffold)
- RRP8 (ribosomal RNA processing 8)
- HEY1 (hes related family bHLH transcription factor with YRPW motif 1)
- CHD8 (chromodomain helicase DNA binding protein 8)
- AREG (amphiregulin)
- ASRGL1 (asparaginase and isoaspartyl peptidase 1)
- PCLAF (PCNA clamp associated factor)
- TAFAZZIN (tafazzin, phospholipid-lysophospholipid transacylase)
- DVL1 (dishevelled segment polarity protein 1)
- CORO1A (coronin 1A)
- CYP2W1 (cytochrome P450 family 2 subfamily W member 1)
- CTTN (cortactin)
- ZNF783 (zinc finger protein 783)
- PTPN21 (protein tyrosine phosphatase non-receptor type 21)
- PRRC2C (proline rich coiled-coil 2C)
- KCNJ5 (potassium inwardly rectifying channel subfamily J member 5)
- PTMA (prothymosin alpha)
- LHX1 (LIM homeobox 1)
- CDKN2D (cyclin dependent kinase inhibitor 2D)
- UCP3 (uncoupling protein 3)
- ZNF768 (zinc finger protein 768)
- PSMB1 (proteasome 20S subunit beta 1)
- CDH6 (cadherin 6)
- JPT2 (Jupiter microtubule associated homolog 2)
- SLC5A6 (solute carrier family 5 member 6)
- KIFBP (kinesin family binding protein)
- KCTD7 (potassium channel tetramerization domain containing 7)
- CEBPZ (CCAAT enhancer binding protein zeta)
- EIF3M (eukaryotic translation initiation factor 3 subunit M)
- KRT13 (keratin 13)
- HMGCR (3-hydroxy-3-methylglutaryl-CoA reductase)
- KIR3DL1 (killer cell immunoglobulin like receptor, three Ig domains and long cytoplasmic tail 1)
- GAPDH (glyceraldehyde-3-phosphate dehydrogenase)
- IMPDH1 (inosine monophosphate dehydrogenase 1)
- SPDL1 (spindle apparatus coiled-coil protein 1)
- TESK1 (testis associated actin remodelling kinase 1)
- NSUN6 (NOP2/Sun RNA methyltransferase 6)
- AKT1 (AKT serine/threonine kinase 1)
- ADAM17 (ADAM metallopeptidase domain 17)
